Organism: Homo sapiens
Source: Harmonizome dataset PerturbAtlas Signatures of Differentially Expressed Genes for Gene Perturbations
Set type: gene perturbation
Association: gene-gene perturbation associations by differential expression of gene A following perturbation of gene B
Measurement: gene expression by RNA-seq

Increased expression (33):
- P4HA3 (prolyl 4-hydroxylase subunit alpha 3)
- COL4A2 (collagen type IV alpha 2 chain)
- YAP1 (Yes1 associated transcriptional regulator)
- GNGT1 (G protein subunit gamma transducin 1)
- PIGL (phosphatidylinositol glycan anchor biosynthesis class L)
- RSPH14 (radial spoke head 14 homolog)
- AP5Z1 (adaptor related protein complex 5 subunit zeta 1)
- ABI2 (abl interactor 2)
- ACBD6 (acyl-CoA binding domain containing 6)
- NUDCD1 (NudC domain containing 1)
- TRIM14 (tripartite motif containing 14)
- CLDN22 (claudin 22)
- TICRR (TOPBP1 interacting checkpoint and replication regulator)
- GPN3 (GPN-loop GTPase 3)
- TPM1 (tropomyosin 1)
- SPATA9 (spermatogenesis associated 9)
- TREH (trehalase)
- EPHA1 (EPH receptor A1)
- PIK3R5 (phosphoinositide-3-kinase regulatory subunit 5)
- TGM2 (transglutaminase 2)
- RAB40A (RAB40A, member RAS oncogene family)
- GJA5 (gap junction protein alpha 5)
- FKBP15 (FKBP prolyl isomerase family member 15)
- FGFR1 (fibroblast growth factor receptor 1)
- NSA2 (NSA2 ribosome biogenesis factor)
- RELL1 (RELT like 1)
- PLCE1 (phospholipase C epsilon 1)
- FSIP1 (fibrous sheath interacting protein 1)
- CBR4 (carbonyl reductase 4)
- PRKCE (protein kinase C epsilon)
- B3GNT5 (UDP-GlcNAc:betaGal beta-1,3-N-acetylglucosaminyltransferase 5)
- GBA2 (glucosylceramidase beta 2)
- ABCC10 (ATP binding cassette subfamily C member 10)

Decreased expression (14):
TCFL5, JRK, LIPM, UTS2, STAG3, MYBBP1A, DIAPH2, FAM151A, KAZN, SCART1, MED12L, LTBR, CYP19A1, RCC1L

Set: Perturb_6288_KO|OE_WWTR1|YAP1_SRP292920
KO. OE perturbation targeting WWTR1|YAP1 in Gastric cancer cell MKN28 cell line (Study accession: SRP292920) (PerturbAtlas)
